# PRKRA

Organism: Homo sapiens
Source: Harmonizome dataset CM4AI KOLF21J CRISPRi Gene Perturbation Atlas
Set type: gene perturbation
Association: gene-gene perturbation associations by differential expression of gene A following perturbation of gene B
Measurement: gene expression by RNA-seq

protein kinase, interferon-inducible double stranded RNA dependent activator. This gene encodes a protein kinase activated by double-stranded RNA which mediates the effects of interferon in response to viral infection. Mutations in this gene have been associated with dystonia. Alternative splicing results in multiple transcript variants. [provided by RefSeq, Nov 2008] (NCBI Entrez Gene Database, 8575)

Increased expression (243):
OTOF BATF2 OLFM4 ZPLD1 CRYBB2 LRRTM1 OR2T8 UTS2B NLRP3 IL17B CFAP74 MUC20 CRB1 ITGAM HHEX CD36 DNAAF6 TTC16 RAMP1 CLEC6A PGA5 GPR78 AKR1C2 PCDHB9 SCGB3A1
IL22RA1 GPR55 TAS2R3 WEE2 FAM187B HMGCLL1 FOLR1 CD6 MIA SLC6A7 CARD16 SOX14 PNMA5 SLC25A45 CX3CR1 TPPP S100A1 NPIPA8 DIO3 MYO16 ASGR2 TMC2 DSG3 SMIM5 PRLR
FRMD1 OLIG1 LILRB3 LGALS2 SERF1A GADL1 GUCY2D TMEM72 AIPL1 SYCP2 SPMIP1 HBG2 CD300LF HTRA4 DNAAF1 FOXN4 SLC2A2 C1QTNF9B WDR64 ASB4 FCMR LTB4R2 MT3 CTXND1 OR52P1
TRIM75 H2BW2 H2BC3 CFAP157 RTL5 MSANTD5 ANGPTL8 CCDC9B SYT15 HNF1A GOLGA7B MSX2 CALCA OR8D4 GHSR OASL PCDHA7 PCDHA2 ZNF436 ATP13A5 SPMAP2L IL4 ASIC4 C6 C7orf57
UTS2 CNTFR MS4A13 S100B PRR4 TPTE OVOL3 ARHGDIB EBF2 CDH15 CHRM1 RNF224 CLCA1 GCM2 TMEM86A GABRR2 TRPM8 TRPM2 RSPH10B RASGRP3 SEC14L4 LRRC38 NPFFR1 NUTM2A MAEL
ENDOU PCDHGB2 ARHGAP20 EDN3 PLA2G4D LRRC46 SUPT20HL1 CLDN34 PRSS53 KRT222 TAS2R50 ADAM7 C2orf66 P2RX2 TMPRSS15 HK3 MEIG1 DSPP ADAP1 RAB6C WNT10B PRSS21 ETV3L LMX1A DKK1
RIIAD1 GSDMA SLC22A9 CEACAM16 HIC1 RHOJ PLCD4 GNA15 AMH FCRLB XCR1 B4GALNT1 TAS2R42 CEACAM20 NT5C1A ASCL1 CLEC2B PITX3 KY KIAA2012 OXCT2 UHRF1 UFSP2 FUT3 IGFBP7
SPATS2 PPM1M NAGK LRRFIP2 NEBL BCAS3 TEFM B4GALT3 CA11 SLC16A3 UBE2G1 VPS50 ABCA13 MCTS1 BHLHE41 SEC23IP RAB37 DPYSL5 APOBEC3B NPAP1 ZMYND15 LMNB1 CAGE1 PKD2L1 NKD2
SLC37A2 ZNF285 TCF12 RBKS MYDGF VPS4B GCC2 CDH6 AMDHD2 SLC10A4 HNRNPA1L2 ASB14 KCNA3 KCNK2 MPZL2 PRDM6 CYS1 CEP41 WNT9B OLA1 KDM4C MAPK6 CHMP7 C15orf61 DENND4C
RIMS3 SGK1 PTPRN2 GFRA1 TMEM114 ZNF267 KCNS3 CEBPD ARL6 PSMF1 TBC1D4 SPRED1 RUFY3 BUB1B-PAK6 RAVER2 TRMT44 PIK3R4 INKA2

Decreased expression (81):
C1orf167 ADM5 TRIM54 LOC122539214 LCN2 SERTM1 RHOXF2 DNAAF19 PCDHB4 ANGPT1 IGFL3 HCRTR1 PTGDS PTX3 LCP1 CXCL1 TRADD PCDHGA1 CSMD3 GBX2 ABHD1 SLC28A1 PCDH17 SH2D7 ZNF696
PLA2G4B DEF6 RAB29 PDK2 ANO2 ZCRB1 OCA2 SNRPA1 FAM8A1 SPSB2 AP2S1 PLEC PTPRN CCK LIF SIRT3 ETAA1 CCDC172 H3-3A PLCG2 GTF2H2 KDM5B NFASC KLHL3 TRIO
RPS19 HK2 LHFPL6 STRAP DYM COLGALT1 FLT3LG LRRC47 CHP2 CILP2 TMEM191C ATP8B1 FIGN PEX19 BPNT1 IPO8 CDK2AP2 RAB26 SET VARS1 EWSR1 GTF2I PRMT5 OBI1 HLTF
MCF2 ACBD3 PATL2 PUF60 MEF2D SUCLG2
